# BRD-K99545815_PF-562271_PC3_24_h_3.33_um

Organism: Homo sapiens
Source: Harmonizome dataset LINCS L1000 CMAP Signatures of Differentially Expressed Genes for Small Molecules
Set type: small molecule perturbation
Association: gene-small molecule associations by differential expression of gene following small molecule perturbation
Measurement: gene expression by L1000 assay

Increased expression (90):
H2AC6, SERPINE2, NEFL, FABP4, IFITM1, DMD, APOD, ITGA5, CEACAM6, LOX, CD24, PDGFC, ERAP2, KLF5, F2RL1, VTCN1, DCN, MYB, TNFAIP3, IKZF1, RHOBTB3, ANXA3, RBP4, IFI27, SEMA3C,
CXCL10, ST6GALNAC2, IL7R, LAMC2, SRGN, FSCN1, IL6ST, AKR1C1, ITGA6, ACKR3, GATA6, G0S2, KRT14, DUSP1, SLPI, EPHB2, TM4SF1, GSN, CFH, STAB1, HSPA6, LRRN3, BMP2, DENND1B, ITGB4,
DSE, CAV2, TNFSF10, LAMB1, P4HA2, TGFBI, ANXA1, JUP, LCN2, MVP, CSGALNACT1, FZD6, MAGEA6, PRSS2, 1060P11.3, CLIC5, MMD, PFKFB3, IGFBP6, SSBP2, PLAT, TXNIP, AKR1C2, ZMYND8, MAGEA3,
SLC2A3, FBN1, DDIT4, IL2RG, PIP, JAG1, ZFP36, FYB1, CDKN1A, SOX4, FLRT3, AUTS2, CFI, PRSS3, SERINC5

Decreased expression (16):
CCP110, BEX1, ABCC5, CCNF, CYB5A, KRT13, TMEM176B, CAMK2N1, RADX, ITGAE, WASF1, ZCCHC2, PFN2, DENND2D, GPM6B, NTS
